Gene list: ROCK1 knockdown 96h MCF7
Species: Homo sapiens
Database: Enrichr library L1000 Kinase and GPCR Perturbations
Set type: genes differentially expressed after knockdown, knockout, mutation or overexpression of the named gene
Resource: https://clue.io/

Up-regulated or higher (300):
PTPRR, SERPINA7, SLC22A13, SMNDC1, NADK, KDELR2, ZER1, SEC14L3, TUBA1C, MYLK3, MR1, PDCD11, NACA2, PPARD, ZNF518A, MPZL1, ASB7, KCNH1, ERC1, SLC25A5, BTK, CDH18, KLRC3, VDAC1, LRRTM2,
CAV3, POF1B, CHRNE, REG1CP, ALLC, SMIM14, MS4A2, ELL, UBXN8, GIPR, LOC202181, SLC31A1, OR10H2, STXBP5L, OR2H2, FZD6, SIRAL2, IFNB1, APOOL, DLG2, LRAT, AMH, ABCG5, PLD2, RECQL4,
NDRG1, CRHR2, ZNF500, EDA, TMEM53, ZFP36, MPC1, DLGAP1, CNNM2, OR7C1, DUSP22, HS3ST2, DCUN1D2, GPT, IL11, GADD45A, ARFGAP1, HMX1, GRM7, DHX9, IRS1, COL7A1, TREH, SLC2A1, RAD52,
APCS, PIGB, TUBA1B, LILRA1, FZD8, TPT1, RPL35A, STIM1, FFAR3, RPL6, MTMR8, ADAM22, CCDC82, FAM162A, KIR2DL1, SYT12, DLX4, FHL5, TRANK1, GOLGA6A, SLC25A32, HNF4A, MTHFR, RPS6KA6, CLDN11,
KIR2DL5A, BTC, PLSCR2, MAGEC1, CSF3, ACTG1, MMP25, PHLPP1, FLJ20712, PPP1R2C, CASR, SCIN, NOTCH1, TMEM212, C5AR2, ASIC1, KCNQ1, CADM4, PHLDB1, PROC, ARMH3, NENF, KCNIP2, MTNR1A, RB1CC1,
LPAL2, TAS2R14, CFL1, CYTH2, CRELD1, LAMP1, CD164, ABITRAM, NUDT7, BTNL2, PIMREG, DDX52, GABRR2, ZCCHC14, RRN3P1, PIGO, AZGP1, PPP4R4, INTS3, TRIM26, SCAP, F8, STK38L, EFR3B, NPHS1,
KIF13A, CADM3, SMR3A, TPP2, MEGF8, CRYAA, CST4, KHDRBS2, WNT2B, CEP164, AKT2, RIGI, FCGR3B, ZNF76, ZNF277, KIAA1654, TFE3, MOBP, RNASE2, HECW1, DMWD, RGS6, OSBPL7, MON2, GPR45,
KIR2DL4, GRM3, DRD5, ACKR5, OLIG2, DHX34, SLC35H1, MMP10, SSTR2, GABBR2, NACA4P, AKR1A1, ZBTB7B, GAD2, PRAMEF11, TPCN1, KLHL11, TIMM22, ADAMTS9, DEFB126, NYX, TFDP3, PLEKHG3, ATXN2L, PTGDS,
ZNF143, NOS1AP, UNC5B, RNF40, LINC00312, RUNX2, GRIA1, SNCG, LOC100507284, MAP3K13, WRNIP1, AVPR2, TEX13A, IFNA4, KRT34, YJU2B, DDIT4, GABRG2, POTEKP, OR11A1, OAT, EHMT1, TNK1, ATG10, CIITA,
SMURF1, CEP250, ZBTB25, ARNT, SMPD1, CYB5R4, RAP1GAP, MGC12488, HOXA10, IFNA14, KRT75, AGAP2, TOP3A, SUPT6H, GABRA2, LOC647070, ENTPD7, MUM1, NRIP2, RPL15, TRMT2A, MMP8, RPL10, SCNN1B, KDSR,
APC, LPA, RFPL1S, CFAP74, LINC00474, SIRT2, MC5R, CNTNAP1, ADGRE5, SDHC, PPIA, MASP2, CALM2, BHLHE40, ANKRD12, B3GALT5, PLA2G6, MYBPH, FAM215A, IL22RA1, PLAAT2, ATAD3A, DOCK9, FMO4, TNNI3K,
GPR63, NR2C2, GPATCH3, GLS2, SPTLC3, SMARCA2, CEACAM8, LOC100287483, ZNF391, LOC100131532, ADARB2, CCDC30, CHRNG, WIZ, FAM110D, SETX, ALDOC, PAX4, DDR1-DT, MAPK8IP3, MBTPS1, PEX5L, NAPG, PAK5, FGF14

Down-regulated or lower (300):
ABHD17B, ABI2, ACAP2, ACBD4, AGFG1, AKAP5, ALAS2, ALDH7A1, ANGEL2, ANK1, ANKS1B, APOLD1, ARL2BP, ATP2B3, ATXN2, AUNIP, BAG3, BNIP2, BUB1, C2CD5, C3orf36, CALM1, CAPN11, CARF, CATR1,
CBARP, CCAR2, CCDC134, CCL24, CCNE2, CCT8L2, CDK4, CDKL5, CDKN2D, CDR2, CELF1, CEP135, CLOCK, CNGA3, COG4, COPS8, COX10, COX7A1, CPLANE1, CREB1, CSN3, CSTPP1, CTAG2, CTBP1, CTNNA2,
CYLC2, DCAKD, DDX23, DEXI, DLST, DNAAF5, DPEP2, DPP3, DRAP1, DRD4, DTNA, E2F1, ECH1, EEF1AKMT2, EEF1B2, EHBP1L1, ELK4, ELOA2, EPS15, ERCC6L, EXOG, EXOSC9, EXTL2, F2RL3, FAAP24,
FBXO41, FBXW10B, FCMR, FGF8, FTSJ3, GADD45G, GART, GAS2L1, GDF11, GFOD2, GFUS, GLRA1, GNA11, GNAT1, GNRHR, GPATCH4, GPR161, GPR19, GPR50, GRIP2, GRM1, GSDMD, GUCA1B, GYPE, H2BC13,
H2BC14, H2BC15, H3C11, H4C13, HBD, HCN4, HCRT, HES2, HMHB1, HOMER2, HOXA6, HOXD12, HTR7, ICAM2, IGFBP4, IKZF3, IL1RAP, ILK, IQCH, JHY, JMJD6, KCNC4, KCNK13, KDM4A, KIF3C,
KLHDC2, KLHL23, KLK10, KLK15, KLRF1, LCAT, LDHAL6B, LINC03124, LMNB1, LMOD1, LMTK2, LOC339290, LOC400084, LRIG2, LRRN2, LSM14A, LSM2, MAFK, MAP3K3, MAPKAPK5-AS1, METTL16, METTL3, MIA3, MICA, MIF,
MINDY1, MKRN7P, MLLT10, MLX, MPL, MRE11, MRPS12, MTARC2, MTF2, MTNAP1, MTRR, MYEF2, MYO1B, NAALADL1, NCLN, NFRKB, NFU1, NIPBL, NKX3-1, NOP14-AS1, NOP16, NOX4, NR2F6, NTN3, NUP153,
NUP85, OPTN, OR3A2, OXA1L, P2RY1, PARP2, PAXIP1, PBOV1, PCDH8, PCDHA2, PCDHB11, PDE4A, PDE6B, PDGFB, PEX26, PIDD1, PIN1P1, PITPNM3, PLAA, PLP2, PMCH, POLA1, POU3F4, PPP1R12B, PRIM2,
PRKACA, PRMT2, PRPF6, PRSS21, PSMB1, PSMD1, PTCD1, PTPRJ, PUM1, RAB3GAP2, RAD51D, RANBP1, RARB, RARG, RASA2, RBMY2FP, RFC4, RFXAP, RGSL1, RIF1, RNASEH1, RNF8, RNLS, RPIA, RPL23AP53,
RPL24, RPLP0, RPS15, RPS19, RPS2, RPS6, RTEL1, RUBCN, S100A13, S100A5, SARS1, SBNO1, SCN2B, SCNN1D, SDHB, SGCD, SGPL1, SH2D3C, SLC19A1, SLC25A30, SLC5A4, SLC67A1-AS, SMIM2, SNRK, SOX1,
SPATA6, SRSF1, SSH3, ST8SIA2, ST8SIA4, STK25, STRN4, STX17, STX2, SUZ12, SZRD1, TAS2R13, TAS2R16, TBC1D1, TBX2, TBX6, TECTA, TENT5C, TERF2IP, TGS1, THADA, TIMELESS, TM2D1, TMEM140, TNFSF12,
TRAF5, TRPC2, TUBGCP3, UBE2A, UBE2C, UMPS, UPF3B, USP49, USP6, VANGL1, VPS28, YLPM1, ZC3H13, ZMYM4, ZNF117, ZNF221, ZNF24, ZNF614, ZNF639, ZNF668, ZNF770, ZNF79, ZNRD2, ZSCAN32, ZZEF1
